# Lapatinib ditosylate_hTERT-HPNE

Organism: Homo sapiens
Source: Harmonizome dataset Tahoe Therapeutics Tahoe 100M Perturbation Atlas
Set type: drug perturbation
Association: gene-drug perturbation associations by differential expression of gene following drug perturbation
Measurement: gene expression by RNA-seq

Lapatinib ditosylate perturbation in hTERT-HPNE cell line (Tahoe Therapeutics)

Increased expression (100):
FN1 GAPDH HLA-B HMGA2 CD44 TPT1 HIVEP2 MT2A NALF1 STC1 SGIP1 MYO10 CEMIP PITPNC1 ZSWIM6 SOD2 FMNL2 JARID2 ASPH RPS12 RPL37A ITGA2 AGAP1 RUNX1 TGFBI
RPS8 TM4SF1 MAGI2 PRELID2 GLIS3 MCL1 INTS6 BNIP3L KCNMA1 MAML2 TIMP2 LTBP1 CXCL8 SLC2A3 B2M HLA-A TRIO EXT1 COL6A1 SIPA1L1 CD59 RPS3 RPL35A RPL23 PDE3A
COL6A2 ATP1B3 RPL26 MYH9 NAV1 IGF2 RPL13A SLC2A13 RASA2 ANTXR2 ARHGAP22 IGFBP7 FNDC3B PTPRM NOTCH2 EEF2 SNX9 GBE1 SPTAN1 ZNF638 FNDC3A RPL9 ERN1 EGR1 NAV2
RPS17 HSP90AA1 PAPPA NR4A3 EPAS1 SEPTIN9 EEF1A1 IMMP2L EGFR POLR2A RPS27A MYCBP2 HLA-E PFKFB3 AMPD3 RABGEF1 SAMD4A FTH1 SLIT2 HSPA8 RPL11 HIPK2 PTK2 MYO1E ARRDC3

Decreased expression (100):
HSPA5 VIM COL6A3 UACA COL1A1 INHBA ADAMTS6 MMP1 HSP90B1 COL1A2 PRKG1 CAVIN1 ADGRB3 SPARC AHNAK CALD1 LMAN1 PTMA TMSB10 ZEB1 S100A6 CAV1 TPM4 RRBP1 MAP1B
HHIP ARHGAP21 PRSS23 H1-0 MARCKS COL4A2 SASH1 REV3L TFPI ATP8B1 FBN1 BIRC6 COL5A3 MDM2 COL4A1 FTL ABCA1 PDE4D SORBS2 YWHAZ RASAL2 SEC31A VEPH1 BZW1 GARS1
ERRFI1 NPEPPS AFF3 RAI14 GOLGA4 USP3 SIPA1L3 TMEM263 COPA CCND1 PKM SETD5 NKTR BTG1 DST TMSB4X HDLBP CALU DLC1 ATP13A3 GRIK5 IARS1 AKAP12 ZFC3H1 HAS2
SMURF2 SLC8A1 KDM3A CHSY3 RTN4 DSPP P4HA2 SERINC3 LCORL FARP1 SEPTIN11 GOLGA2 RARS1 E2F7 UBA6 TIMP3 CENPF ANXA2 TUBB6 RAI1 MMP12 RAPGEF2 ABLIM3 PGK1 TCF12
